Organism: Homo sapiens
Source: ChEA3 benchmark signatures
Content: genes that go down after a single transcription factor is knocked out, knocked down or overexpressed (GEO study)

Genes (248):
SPATA42 IGF2BP1 WDR17 NECAB2 DCDC1 SLC16A9 TSPAN16 SRC RAB42 IPO7 NOLC1 RAPGEF4 KRT24 ABCB11 S100B SAMD3 S100Z HEATR9 NLE1 MTARC1 PRDM13 ZNF483 LINC03156 MAP3K21 NR1H4
HSPD1 SNORD14E OTX2 GPR137C RFTN2 CACNB4 SNORA71B SLITRK5 KIF26A SYTL2 TIMD4 ZNF560 LEUTX TPH1 LINC01341 ZCCHC13 LINC01497 INSR TDO2 CCDC54 LYAR FKBP11 KAAG1 CYP4F29P SORD
CLCA1 EFCC1 HPDL ANKRD52 PRSS50 CCDC169 ARL10 YIPF7 FOXR1 TRDMT1 EGF CRP CSTL1 MYBBP1A PYCR1 NLRC4 NKX6-1 GLS2 KCNA10 MATK CA10 CAMK2A SLC17A7 DNM3OS BARX2
PAGE1 CEP83 KCNG3 GLDC FCN2 CALB2 OR4F4 HOXA11 ANP32D TRIM63 KCNS1 TSPAN7 TRO CCDC200 FSIP2 NDN BOP1 OR2T8 ACADL LETR1 ADGRG7 TGM3 ST8SIA6-AS1 APOBEC1 LHX5
BMP15 KIAA1210 HSPA12B ITPR1 INGX GAL SLC23A1 OTOP1 WDR12 SPPL2C G0S2 REM2 EXOSC5 OR5I1 IL20 GRB14 ACAT1 RGPD4-DT MTNR1A PRR34 ABCA9 GUSBP5 ELMOD1 IPO4 SMKR1
TBX2 ZNF667-AS1 LINC00612 WDR91 NPR3 MOGAT1 RPRM TEX13A QRFPR SLC27A5 POU2F2 CNTN6 HTR2B ZNF366 RPL22L1 CCDC13 PCDHAC1 CRYGN TAFA2 AGR3 SERP2 FASTKD4 THBS2 CPNE7 LINC00491
KBTBD11 TIGD4 MS4A3 MIR155HG PDCL2 RSPH4A CLEC1B EFCAB10 TBC1D16 KCTD14 UBN2 COXFA4L2 POLR3G IGSF9B CCT8 CA5A SNAP25 TPPP2 GLB1L2 LINC00314 CCDC181 DCLK3 GIMD1 DGKG DLL3
ERLN C1QBP HOXC4 HSD17B13 MAP3K15 TCP11 TTTY2 AKAP3 TRAP1 EGR3 NAALADL1 WDR4 TERT NKX3-2 QTRT1 CCDC141 FGF16 UCHL1 COCH IL17RB SLC39A7 ASPNAT KCNRG PATL1 LRRN1
LINC00852 NYAP2 IFNA5 CACNG6 BAG2 OBP2A PNCK KIF9 FAM216A GATA4 PIK3R6 ADAD1 TNFRSF8 SLC28A2 ERVMER34-1 LINC00347 RNASE3 CTSZ PRTG ICOS CCL3 PDE3A ADAM30 PODXL2 ZCCHC18
GABRR2 FLT1 HS3ST3A1 RGS22 TCF21 LINC00484 SCGB2A2 EPHA8 NCR3LG1 CNTFR-AS1 HNRNPA0 JAKMIP3 CENPV CLDN19 SMR3B MARS2 NPM3 ENOX1 EGR4 HHATL TBC1D30 CGREF1 NHLH1

Experiment: MYC KD HUMAN GSE54872 CREEDSID GENE 1311 DOWN
